Organism: Homo sapiens
Source: Enrichr library LINCS L1000 Chem Pert
Set type: genes differentially expressed after treatment with a drug or compound
Resource: https://clue.io/

Up-regulated or higher (142):
ITGA8, KLK13, WSB1, ST8SIA3, OR10J1, WFDC8, MFNG, KCND3, CSNK1A1, NOX1, RPA2, ANKRD34C, NR4A3, FEN1, LILRB3, LDB1, IL27RA, CGA, TGM2, CDKL3, ZFAND5, YRDC, CCDC59, ADAP1, DCAF11,
CDK10, ALMS1, UTP14A, ACTB, WWC2, CBLL1, OLFML2B, GAPDH, IRF5, HSPG2, TM4SF1, CPSF7, IFT81, DPT, NPM1, RREB1, ATP2A3, IER3IP1, SOS2, PATJ, KCNQ2, ATOSB, IL12A, IFI44L, PLXNB2,
DECR2, NPAS2, SYNRG, TM9SF1, IL16, NCAPD2, CCDC7, OPTN, CTSZ, KCNMA1, REEP4, PRAMEF11, CIB2, HUNK, PPFIBP2, ZKSCAN4, AFF1, NOS2, ADCY9, ITGA2B, ATXN10, ITIH4, TG, PRKCI, ITGA7,
PRCP, ZNF862, CARMIL1, ITPR1, HUS1, ISG20L2, CAPN9, OGT, NPAS1, DGUOK, IDUA, DIMT1, EZR, ITGA2, ECEL1, IL22RA1, PRAMEF12, NPY, ADAMTS7, ZNF329, IGF2R, CYP2C9, CALHM2, ALDH1A3, IGFALS,
PPIA, OPRPN, NPHP4, ZNF148, CADM4, NR2F6, DTX2, LAP3, ATP6V0A1, TAF6, ZBTB24, ADRA1A, PTMA, BCAR3, PHC1, TBC1D1, C1orf56, C11orf71, KRT84, TMPRSS3, EID1, TMEM156, SMYD3, ID4, CCND2,
IFNGR1, BCKDHB, RIPOR1, AHCYL2, KIF18B, ZNF83, PPID, DAPK1, RETSAT, CNOT8, TAF1D, INPP5B, KRT5, PRDM16, TCF12, IDS, ZNF821

Down-regulated or lower (158):
ABCD2, ABCF1, ABLIM1, ACO2, ACTB, ACTL8, ADM, AGPAT4, AHSP, AICDA, AKAP13, ALDH6A1, ALX3, AMACR, ANGPTL2, ANO1, ANO2, AOC4P, AP3D1, AP3S2, APOM, AQP1, AQP4, AQP8, ARHGAP25,
ARPC2, ASIC2, ASPH, ATG9A, ATXN7L1, AURKA, AVPR1A, BCR, BFAR, BHLHE40, BHMT, BLOC1S1, BMP2K, C3, CACNB1, CALCA, CALM1, CALU, CASP3, CASP6, CCN2, CCND3, CCT8, CD163, CD48,
CD6, CD86, CENPI, CHI3L1, CKB, COPS7A, CPSF1, CREB3L1, CREBBP, CREBZF, CROCC, CSRP2, CTF1, CTRL, CYLD, CYP27B1, DAXX, DCAF8, DDR1, DDX17, DDX19A, DEPDC5, DERA, DHRS2, DHX34,
DMAC2L, DNAJA3, DNAL4, DNALI1, DOC2B, DOK5, DPYSL3, DSCR4, DYNLT1, ECI2, EDNRB, EED, EEF1D, EHD1, EIF1AX, EIF4A1, ELAC1, EML3, EPB41L2, ERAP1, ERVMER34-1, FAM162A, FKBP4, FLOT1, FOXG1,
FTCD, GADD45A, GBX2, GDNF, GJB1, GOSR1, HAND2, HCG4B, HIKESHI, HLA-C, HROB, HS3ST1, ICAM1, INPP1, IPO13, JADE2, JMJD6, KCNA6, KHDC4, KIF14, KLHL21, LIPA, LPGAT1, MAP2K5, MELK,
METRN, MMP1, MTCL1, MTERF3, MYRF, NNT, NOS3, NOSIP, NPEPL1, NRBP1, PCM1, PHGDH, PSIP1, PTK2B, QTGAL, RAB11FIP2, RAB3GAP1, REX1BD, RHOV, RINT1, RPN1, SESN1, SGCB, SH3BP5, SKIC2,
SLC25A14, SMIM2, STAT3, STAT5B, TIMM9, TMCO1, XPO7, ZNF586

Gene set: CPC014 A375 6H-ei-293-10.0
